Organism: Homo sapiens
Source: Harmonizome dataset LINCS L1000 CMAP CRISPR Knockout Consensus Signatures
Set type: gene perturbation
Association: gene-gene associations by differential expression of gene A following perturbation of gene B
Measurement: gene expression by L1000 assay

Increased expression (250):
CASP10, XIC, GABRP, CHP1, PRR7, PIP5K1B, PITX3, SLC6A14, FXYD3, LGALS13, CFI, ITGA4, LCN2, TNFSF10, CD38, ID4, MMP7, CCL20, PROM1, DUOX2, EIF5A, S100A9, AKR1C3, PDZK1IP1, CSGALNACT1,
LY6D, TGFA, ABLIM1, LAMP3, BEX1, SLC15A2, TRIB2, LY75, IFIH1, CA2, LAMC2, PEG3, TSPYL5, ARL4A, CEACAM5, FZD6, USP18, S100A7, CEP15, RSAD2, MYB, RASGRP1, GCNT3, MATN2, EGR3,
HERC5, MUC4, SELL, SERPINA3, CYP1B1, PRKCA, DRC9, PI3, CXCL3, CD58, HDAC9, NQO1, POLG2, LAPTM4B, KLK10, RGS4, FABP7, FAM117A, SERPINB4, TMPRSS2, MX2, DAXX, KLF2, S100A12, HERC6,
STEAP1, IL15, S100A8, SYT1, PLCB1, HOXC6, EPS8, SMC1A, TRIM16, CDC42EP3, SLC39A4, CLCA4, SERPINB3, CADPS2, MDFIC, SLC39A14, FZD5, CHI3L1, H2AC6, HPGD, IFI44, CCL8, GJA1, ALDH1A2, ID1,
DYNC1I1, IFI35, PODXL, SAMD9, CAV1, DHRS9, EMX2, DKK1, ENO2, MDK, DDX60, FAM3C, MALL, PNMA1, RRAS2, ZC3H12A, UST, SPTBN1, PHLDA2, ALDH5A1, AKR1B10, OAS2, ECM2, GSDMB, BHLHE41,
ALCAM, ZFP36L2, GREB1, SERPINA5, MPPED2, TSPAN7, FAM171A1, INPP4A, RELB, ERAP2, SPON1, DPYD, PRKAR2B, INAVA, RNF144A, CHI3L2, MX1, KLF4, KRT19, IL13RA2, ASCL1, TMSB15A, C1orf115, RPRD1A, MUC16,
EAF2, IFIT1, RNASET2, GAD1, APOL1, CLIC3, ESRP1, CD200, SAMHD1, RCAN1, MARCKS, GRB7, MYOF, TMOD1, TNFAIP8, FCGBP, CTSE, CRYBG1, H2AC25, SIDT1, ICAM2, ITGA6, CMAHP, PENK, CXCL5,
ETNK1, MARCKSL1, LCP1, ITGB4, KIFAP3, ABCG2, TP53I3, CLCN3, AMMECR1, RAPGEF2, SFRP4, RIOK3, IL7, DENND2B, AZIN1, KYNU, EYA2, ST6GAL1, CHST2, NUDT11, IFI27, TIMM9, CXCL11, H1-2, HSPA12A,
DPY19L4, CLDN10, IRF1, OLFML3, GUCY2C, RAD54B, TPD52L1, EMP2, KLHL21, PSAT1, PITPNC1, PTPN2, EXTL2, BCR, APBB2, OR7E14P, CEACAM7, ADM, SULT1A1, ISG20, CCL15, ESR1, S100A14, CEACAM6, KLK11,
HOMER1, NIBAN1, VSNL1, GIMAP4, NLGN4X, OFD1, XK, DOK5, ATP2B4, HEPH, DEFB1, TDRD7, CHST15, OSR2, UXS1, GPRC5B, XPO7, CTSS, ALB, GALNT10, CDKN2C, MARCHF8, BCL11B, LAMC1, PALLD

Decreased expression (250):
PCNA, RPS4Y1, EIF1AY, KDM5D, KRT18, RIN2, FOXF1, GNAS, CGA, GNG11, SNRPB, STAB1, RFTN1, MAP7, ZNF91, PCLAF, DEGS1, PEG10, TYMS, SERPING1, HSPB8, KRT8, LIMCH1, SLC16A6, SEMA6A,
SH3BP4, NNMT, DDX3Y, CLU, XPNPEP1, FRS2, FST, CCND2, CXCL13, PTGDS, MB, ABHD6, TNC, CYTL1, PLCB4, ARHGDIB, GLA, MACROH2A1, E2F2, AUTS2, KCNE4, CPS1, TIMP3, FBN2, CD9,
PDLIM3, USP9Y, COL6A2, PDE10A, PDE4D, SLC27A3, GOT2, DUSP3, CDS2, CADM1, EPB41L3, ARHGEF40, CXCL14, BASP1, S100A11, SLC20A1, CD52, LPAR1, LSM5, NOP56, CCL21, MMP2, SEC61B, MFAP4, JUP,
FRZB, CTSZ, TUBA3D, L1CAM, SMCO4, PRKACB, NOTCH1, HLA-DPA1, CD320, NVL, STK10, SELENOP, SLC31A2, CST4, WIPF1, LDOC1, LUM, VDAC1, SCGB2A2, EVA1B, RABAC1, RTN2, PLA1A, PLEKHO1, PKM,
ZNF721, TSPAN4, ABCG1, FN1, PLXND1, MAP3K7CL, QDPR, MMP9, TUBB4B, ZFP36L1, TIGAR, SDC4, DAB2, TMEM230, CALD1, RRBP1, RGS1, HGF, CPE, FRMD4B, SRGN, CRABP1, CLNS1A, COL6A1, PHC2,
PRPF4, PACSIN2, CKS2, SH3BGRL3, CAMP, ENO3, RYBP, CXCL9, PTPRD, CNTN1, ATP5ME, SLIT2, PTPRM, CRNKL1, DDX42, RBX1, TFPI2, KIF5B, HMGN5, HK2, MKNK2, H2AZ1, MAF, ATP5F1E, MN1,
PCK2, WWC3, ACTR2, FEN1, GPX3, LRP2, ZBED1, EDIL3, HOPX, FGFR1, RNF4, IDH3B, TACC3, DACH1, PLEKHM1, MCAM, PIP, GPX1, PRR11, SLC38A1, SNRPB2, PHYH, TRIO, REEP1, GALNT14,
HINT1, RAB13, ENG, SLBP, EDF1, DDX39A, PAX5, PDIA3, PLCXD1, KIF16B, HSPA5, COX7A2, CTSC, ARL6IP5, CD63, RGS12, NUSAP1, NFIB, CYFIP2, ENPP1, ZBTB16, A2M, U2AF1, SH3BGRL, SLC75A1,
MYH11, SNRPG, MID1, ZNF804A, TAGLN, PIK3CD, RBPJ, MYL6, GALNT6, PMM2, WASHC4, PTPRA, BICD2, PTPRCAP, CAVIN3, SIX1, TBL1X, SETBP1, ADGRE2, CD81, OLFM1, BAG3, GCK, GSTO1, PPP1R16B,
BMP2, ELN, ATP1A2, SNX7, EIF2AK3, NDUFB1, AKR1B1, PHACTR2, MAP7D1, MEIS1, RAD23B, CACNA2D2, RPS27L, LDB3, RASSF2, PCSK6, SLC2A3, RARRES2, NUP50, CXCR5, SGCE, TFPI, HNRNPA2B1, TIMP1, GPR161

Gene list: PTPRS
protein tyrosine phosphatase, receptor type, S. The protein encoded by this gene is a member of the protein tyrosine phosphatase (PTP) family. PTPs are known to be signaling molecules that regulate a variety of cellular processes including cell growth, differentiation, mitotic cycle, and oncogenic transformation. This PTP contains an extracellular region, a single transmembrane segment and two tandem intracytoplasmic catalytic domains, and thus represents a receptor-type PTP. The extracellular region of this protein is composed of multiple Ig-like and fibronectin type III-like domains. Studies of the similar gene in mice suggested that this PTP may be involved in cell-cell interaction, primary axonogenesis, and axon guidance during embryogenesis. This PTP has been also implicated in the molecular control of adult nerve repair. Four alternatively spliced transcript variants, which encode distinct proteins, have been reported. [provided by RefSeq, Jul 2008] (NCBI Entrez Gene Database, 5802)
Link: https://ncbi.nlm.nih.gov/gene/5802
